Silenced gene: UBE3C
Species: Homo sapiens
Database: CM4AI KOLF21J CRISPRi Gene Perturbation Atlas, Harmonizome

Up-regulated genes (238):
NCF1, MYMK, DGKH, NTSR2, FBXL5, FOXJ2, HPGDS, AGAP2, LTB, ITGAL, PTOV1, IFNK, ZNF101, OXR1, BTBD7, CARD9, PRPH, COPS7A, ADAMDEC1, CPXCR1, KRT20, IL36G, LAPTM4A, CCNB1IP1, DUSP29,
CD244, CEACAM21, PNMA5, GNAI1, TAF7L, SMIM31, CD226, CAPSL, CAPN9, CDKN2A, SLC38A3, ROPN1B, EMP1, NYAP2, TRAF3IP2, EZHIP, SPATA31H1, MIOX, ESD, NOG, DCT, FAM240C, CYP4A22, CSE1L, SYCP2,
COPG2, FOXN4, MEIKIN, GPR132, DOK2, RING1, TAS1R3, TMEM132E, BCAS2, NCBP3, SPDYE11, GPRASP3, YJU2, RFX6, NAA30, UBFD1, SMIM32, ARR3, ZAR1, OR2A1, CCDC154, OVGP1, GPR37L1, TRIM66, IL11,
PALM3, C1orf162, CRYBB3, PRIM2, POTEJ, DRD2, AKR1B15, INTS10, ZPBP, PLXDC1, FAM221A, CTAG2, TRPV5, PCDHA8, BARX2, RMND5A, FPR2, DIRAS2, GSTP1, ADAM7, ZNF506, BTK, CD274, GTF2H2C, SIX6,
PRR4, DBX1, PDF, C11orf97, NBPF1, ELOA2, TMEM276-ZFTRAF1, POLI, OR13A1, ZNF726, DLX3, TLE7, OSTN, IZUMO3, BCL9, FAM90A26, PCDHAC2, SPINK4, EGR2, DRC7, WNT8B, DEFB109B, GABRB1, TLDC2, GARIN1A,
CDKN2C, ARSF, LIPC, CST11, ELOVL7, GPR146, PSMD7, SGCA, FUCA2, VWA5B2, KCNK16, AVP, DHX16, OGT, DMRTB1, GIMAP8, SULT1C3, PCDHA3, PFDN5, ATP5F1E, MAK16, UBA7, H3-7, RHAG, TSSK1B,
LY86, PLA1A, B3GNT6, PTPRQ, VCX3B, CHRNB4, KATNBL1, COXFA4L3, PEAK3, CAMK1, CD6, TSPAN8, GMNC, NIPAL4, SLC6A18, SLPI, PGM5, CD160, ADAMTSL2, TBC1D10C, MPHOSPH10, ADH1A, ZNF556, ZPLD1, DDX53,
LOC124903372, TBC1D3I, ASGR2, NDST4, MRPS31, USP21, ADTRP, DYRK1B, ZMIZ2, CYP3A5, TLR8, C9, DSG1, CDK8, XBP1, APOC3, ANKRD22, SPRY3, LILRB4, MSH3, PCMT1, OR13H1, TAS2R19, ZNF710, GAMT,
CIMIP1, TBC1D26, CFAP276, NFILZ, GSG1L2, SIRT4, ATP6V0D2, ARX, TCN1, HMGCS2, APH1B, PRDM7, RGSL1, SLC23A3, FOSB, SEMA3G, GHRH, DAZL, TAT, C19orf44, BRSK2, OTOP2, DPEP2, DERL1, MMP16,
SYNDIG1, SLC28A2, GCSH, CLCNKB, METTL8, PIK3R6, GSTA2, PNLIPRP1, CHRNA1, TEX9, SEMG1, SPRR1B, UBE2U
